Gene set: IL6ST
Species: Homo sapiens
Database: Harmonizome dataset CM4AI KOLF21J CRISPRi Gene Perturbation Atlas
Description: interleukin 6 signal transducer. The protein encoded by this gene is a signal transducer shared by many cytokines, including interleukin 6 (IL6), ciliary neurotrophic factor (CNTF), leukemia inhibitory factor (LIF), and oncostatin M (OSM). This protein functions as a part of the cytokine receptor complex. The activation of this protein is dependent upon the binding of cytokines to their receptors. vIL6, a protein related to IL6 and encoded by the Kaposi sarcoma-associated herpesvirus, can bypass the interleukin 6 receptor (IL6R) and directly activate this protein. Knockout studies in mice suggest that this gene plays a critical role in regulating myocyte apoptosis. Alternatively spliced transcript variants have been described. A related pseudogene has been identified on chromosome 17. [provided by RefSeq, May 2014] (NCBI Entrez Gene Database, 3572)
Set type: gene perturbation
Association: gene-gene perturbation associations by differential expression of gene A following perturbation of gene B
Measurement: gene expression by RNA-seq

Increased expression (272):
CHRNA10, STX11, C10orf67, ANKS4B, COL22A1, IL1B, TFF2, GABRR3, KIAA1755, ZAN, TRPM8, CLIC5, GALNT9, GPATCH11, CIB3, ABCB11, TIMD4, LOC124900192, IHO1, ACTL8, SPEGNB, GPR75, SPMIP8, ANKRD63, PTPRQ,
MAGED4, DES, SLC17A8, GCSAM, SLC26A1, HEATR9, TSSK4, HNF4A, OR52H1, TNFRSF13B, ZNF503, NYAP2, RHOXF2B, FOXQ1, HLF, CLEC12A, TMEM212, ASB15, UCN, ASPDH, SPINK6, CDKN2B, PAX4, LYVE1, SCNN1G,
OPRL1, HCRTR2, TRIM74, TRPV3, GUCY2D, CACNG1, OR1L8, TMEM217, SLC16A13, SLC25A45, PPBP, TNFRSF6B, TSGA13, CELA3B, TRPV6, TM4SF5, PGBDF, NOD2, TNFSF15, RRAD, PEAR1, PDZD9, PSCA, KLHL35, COXFA4L3,
CXCL13, SMLR1, ANO3, TMPRSS4, PROC, TREX2, LOC128125816, NR1I3, GATA5, GATA4, SLC22A8, CADM2, GBP4, COXFA4L2, SPMIP11, CIMAP2, LOC114841035, OR56B2, C8orf90, CFAP276, PLPP4, DERPC, H3-5, SQOR, SDR16C5,
SYT15, LTF, PGC, CXCL14, TMCO2, OR51B5, SCN10A, AXDND1, MAG, TNFRSF17, ZNF430, TAS2R31, FPR1, PRR18, MYOG, PXDC1, BLNK, PGA3, C6, C7, GTSF1, S100G, CDKN2A, PIWIL1, SLC12A3,
INSRR, HBA2, ACVRL1, PTCRA, SMG9, EVPLL, NUTM2D, STMND1, LPAR5, APBB1IP, TBC1D2B, KLF1, KCNA6, FITM1, POTEI, LAMP3, ITPKA, CLCA2, OR56B4, FGF16, C8orf89, TEX19, FUT3, C2orf66, TAS2R50,
PCDHGB2, GSTT2B, HSD17B13, KCNK9, ABCG8, MRLN, TCEA3, ERICH3, PCDHGB7, BTNL9, APOD, DMBT1, OR14K1, PTGIR, FCN1, RETNLB, AQP6, CEACAM16, AQP9, SUPT20HL1, EGR4, CX3CR1, LGALS13, SPAG8, UBASH3A,
MYADML2, OIT3, FAIM2, SERPINB3, LDHC, LUZP2, TAS2R13, OR8J1, FOXN3, S100A2, SLC22A7, ITGAD, SOWAHB, PENK, NR2F2, NKPD1, SAMD5, ST18, SPEF1, DNAH8, FOXG1, CEL, TPPP3, FCGR3A, BPIFC,
TEX35, KLHL20, IFNK, VAV1, LNX2, PIGU, ZNF251, ACOX2, CTRL, B3GALT1, LGR4, TMTC2, NDC80, GLI4, UFC1, SIT1, CLMN, TEP1, CNDP2, B4GALT7, MGMT, DDX50, THADA, FERMT2, ZDHHC18,
FAT2, SPMIP2, KMT2C, FOXP1, POMC, ALDH8A1, LRRC43, TTLL4, PDCD6IP, SMCR8, IDNK, LETMD1, FSTL4, ABHD18, ACSL6, TMED3, TTC21A, GLDN, SNRNP70, ANKRD28, CBX7, HIF1AN, CLIP3, ECRG4, LAPTM4B,
SLC35E4, TMEM59L, SRCAP, LMF1, VIPAS39, SLC35A5, IGFBP6, SUPT6H, CERCAM, KIAA0319L, ATF2, CBL, TRIM46, BORA, TRIM56, EIF2B1, FBN1, RAP1GAP2, WDPCP, HDLBP, PKNOX1, CEP76

Decreased expression (119):
AP5S1, RELN, MAGEA4, SLC16A6, LMO2, FCRL5, PPP1R3C, TTC33, ADAM20, MFNG, EPN3, CYP1B1, WFDC10A, MBLAC1, LYST, ADAMTS15, GPRC5A, LANCL3, NLRP10, AAMP, SULT1A3, CACNA1F, ETV7, GYS2, LRRC37B,
ZNF34, CD226, ASCL2, MMP28, AOC3, ADRB2, CHKB, NGEF, ADRA2A, MYPN, TEKT5, FANCA, C20orf204, PLA2G2C, GBX1, NRIP2, TMPRSS11F, DNAJB13, TMIE, ADGRG1, ERN2, TBXA2R, TMEM150B, CALU, SLCO1B1,
PLCB4, BABAM2, ATG16L2, IL6ST, TMEM126B, SRFBP1, TMEM198, LAG3, AOAH, PAIP2, STX7, RNF135, PRSS12, RNASEH2A, POLE4, KCNJ13, AURKA, DIRAS1, ZNF85, CLPSL2, CLDN11, PLEKHD1, APOOL, ANKEF1, HPGD,
TP53I13, HBEGF, TMBIM6, HNRNPA1L2, HSD17B6, TBC1D20, IFI30, TNFSF11, VMA21, CHD1, RAI14, EIF4E3, MEF2D, MID2, RALGAPB, HAUS3, TMEM175, ZNF841, PSTPIP2, KANSL2, IMPDH2, GIPC1, GXYLT1, GUSB, TSR3,
EIF2AK3, TZMP1, DDX55, MTIF2, SRPX, SLC37A3, ZNF574, KDELR1, SLC2A12, COG6, TM7SF2, NFAT5, FHDC1, FIRRM, KIF24, KGD4, MTHFD2, ZNF514, UBAC1
